# A549 ROSCOVITINE 1ΜM 24H

Organism: Homo sapiens
Source: Enrichr library Sciplex Drug Perturbation Signatures 2025
Set type: genes differentially expressed after treatment with a drug or compound
Resource: https://jaspar.elixir.no/

Up-regulated or higher (497):
RPS5, LMTK2, MAP1B, NCKAP1, AKAP9, GNG12, LARP1, RPL39, DNMBP, MARCHF7, RPL30, ZZZ3, DST, MTHFD1, MRPL30, MAP4K4, TRRAP, ZKSCAN1, DNAJB1, KDELR1, KPNB1, TIMM50, TACC1, UBB, PHGDH,
PBX3, AKR1C3, CEP128, CMTM7, SON, RPS21, GOPC, TMSB10, GSTK1, CD2AP, XRCC5, H3-3B, DDX17, RPL38, SYNE2, CCND3, EIF3M, ACSL3, RTTN, MAP2K1, KRT18, ABCB8, SEC11A, SLC38A6, TTC3,
HNRNPR, HACD2, NAP1L4, TGFBRAP1, LEPROT, SMARCC1, VPS53, POLK, POLR2L, EXOC5, VARS1, NCAPG2, VTI1A, ZNF394, ALKBH5, VCL, DCBLD1, SRP72, MIA2, EXO1, GLS2, CSDE1, SGCE, KHSRP, MYL6,
FASN, CDC27, GCC2, GRIN2B, ZDHHC5, SRPK1, RPL31, SLC41A2, TGFBR3, CPSF2, LHFPL2, SAE1, ITGB1, LMF2, ZBTB38, FARSA, TUBB4B, NCAPD2, BCKDHB, LARP4, IVNS1ABP, LSM7, SORBS3, TECPR1, NEDD4,
POU2F1, PHIP, KTN1, BCAR1, RBM25, NDUFAF8, CHPT1, MAP2K6, KNTC1, NRBP1, CELSR1, NOL8, RPL28, STK25, RAB35, ALDH3A1, CYP4F3, PRELID1, ARHGAP35, CCAR1, VIM, DDX56, THRAP3, COL18A1, CGAS,
HSPD1, SLC19A1, CCDC138, CORO1B, ANXA1, LRBA, DLG1, APTX, ATP5PD, PIR, NRCAM, TUBB, TRIM28, SLF1, TPR, EIF3E, TRIOBP, SMAD3, DIP2C, ACAP2, EPM2AIP1, CTNND1, EAPP, TTC14, UBTF,
FBXO22, TCP1, FXYD5, SEC24B, PHB1, SLC3A2, SLC7A11, PIGX, ZRANB3, PACS1, UBC, GON4L, POLA2, TK1, UFL1, BIN3, PIK3R4, FLNB, KRT7, PYGB, ACLY, MTCL1, PAK4, SOS2, YWHAB,
EIF4A1, CCDC34, CALM1, ANXA2, LRPAP1, AAK1, GSTP1, ARPP19, SIVA1, AP2M1, AP1B1, DTL, CANX, ELOVL6, CNOT4, GGA3, HNRNPA2B1, VGLL4, UBL4A, TOP2A, ACTG1, LIMD1, GPS1, RNF213, MAML2,
CHCHD6, TMCC1, AIFM1, GTF2I, NUMB, PLK1, ACVR1, PNO1, PTGES2, BRCA1, PNPT1, BAZ1A, IRF2BP2, KIF20B, PRKDC, UBE2H, KIAA1671, HNRNPU, PACSIN2, AFTPH, HMMR, TRIP12, PFN1, SYT1, GART,
SMIM44, UBR4, ATM, NETO2, LEPROTL1, RNPEP, NOP58, PUM1, GCN1, SIPA1L1, MSL2, MLXIP, PKM, CENPC, NOP56, PA2G4, IGF2BP1, EHD2, IMMP1L, AMOTL2, MB21D2, GALNT15, HELZ, ZFHX3, KIFC3,
TRIM16, TBC1D5, GAPDH, FADS2, CASTOR2, MASTL, SLC25A11, NRP2, PRIM2, COP1, TEAD1, DDHD1, RC3H1, EEIG1, DOCK10, FBXL17, MRPS18B, EIF3A, COMMD10, HSP90AB1, CDK5RAP2, CKAP4, TNFAIP2, AKR1B10, ST3GAL4,
ADCY8, CEP290, NAA15, GPHN, DNAJC5, ANLN, FAM50A, ZNF652, MYO10, GALNT18, FTH1, TRIP4, PSMD8, POLA1, DMXL1, PLS3, RNF10, RPS4X, GIGYF2, MAP2K5, EIF3I, SSRP1, SLC12A2, HSP90AA1, FANCC,
BASP1, PPP6R3, DDX1, TRIM56, TM4SF1, SETX, DHX9, SPINT2, IARS1, PSMB4, HACD3, PLEC, HSPH1, TSPAN15, MKI67, UBA2, SREK1IP1, OAZ1, CGGBP1, POLD2, ZMYND8, JAK1, BRI3BP, RPS2, SMURF2,
CASP8, FAM13B, DCAF5, DNAJB14, GRB14, RNPS1, THADA, KRT8, TOMM70, NFATC2IP, ADAMTS10, TYW1, ERH, TRIP11, DDB1, SOCS4, RHOA, PDE7B, EIF3B, TPI1, S1PR3, CARMIL1, CDK4, AOPEP, AGMO,
GTF2IRD1, C1QBP, NCEH1, VPS72, RHOG, HJURP, RPL4, CDKAL1, RCOR3, SRRT, RPL18, SOCS6, HSPA5, NAA38, NACA, CENPF, CEP192, PUM3, NBEAL1, SET, S100A4, KRT81, SRSF10, PRMT1, CDR2L,
RAD21, LAMB1, NEDD8, ANKRD11, SMC4, TM9SF4, PHACTR4, KIF5B, RTN4, SF3B2, ALDH1A1, UBE2L3, RTF1, SRBD1, AGTPBP1, DDX51, PRPF40A, SPTBN1, RTN3, ACTN4, MYO1B, PAPOLA, LARS2, EPN1, ATP6V1A,
FLNA, ADNP, KCNK1, JAG1, HUWE1, SNRNP70, NUDCD3, CSTF3, ITCH, DENR, PTGES3, TSR1, CCT5, BRD7, GLE1, ABCC1, R3HDM2, GIT2, ATAD5, UBE2M, DSPP, RAB10, PRKD1, BBX, CEACAM6,
MRPS7, ZBTB35, U2SURP, SUMO2, LOC112694756, VPS13B, SLC7A7, TUBA1B, CDK6, DDX46, PEAK1, AHI1, PDXK, KIF23, RB1, FOXM1, CALM2, TCF12, S100A10, ZNRF3, PRPSAP1, CBFB, YME1L1, FANCA, EREG,
GSPT1, PIEZO1, SF3A2, RRM1, RPS24, NHP2, SBNO1, LUZP1, FTL, MAN1B1, MPG, ST3GAL2, ZNF638, SAMD5, DCBLD2, POLE, LITAF, XPO6, TMPO, EDF1, ECPAS, TSPAN4, EIF5AL1, TRAM1, SERINC3,
SERPINE1, NPM1, FRMD5, HSPG2, GFOD1, GPAT3, COX7A2, USP47, CMIP, ACACA, ZDHHC17, PCM1, DNAJA1, LDHA, CCT3, CHLSN, ENO1, DNAJA3, RBPMS, CCNI, BCAP29, FBXW11

Down-regulated or lower (500):
AATF, ABCC2, ABCC3, ABCC4, ABCD3, ABI1, ABL2, ADCY9, ADD3, AFF1, AGAP1, AGO2, AGO3, AGR2, AHCYL2, AK1, AKAP13, AKAP8, AKR1C1, AKT3, ALCAM, ANK3, ANKRD27, ANXA4, AP1G1,
AP1S3, APP, ARB2A, ARHGAP24, ARHGAP26, ARHGEF28, ARIH1, ARL15, ARMH3, ASPH, ATE1, ATF7IP, ATP1B3, ATRN, ATXN1, B4GALT1, BAIAP2L1, BAZ2B, BBLN, BCAS1, BCAS3, BCL11B, BCL2L1, BMPR1B, BPTF,
BRD4, BRIP1, BRWD1, BTBD7, CA12, CACNA1D, CACNG8, CALU, CAMKMT, CAPNS1, CCDC88A, CCDC91, CCNF, CCNT1, CCNY, CD63, CDC42BPA, CDC42BPB, CDK13, CDK19, CDS2, CEP20, CEP95, CFDP1, CHGB,
CHORDC1, CHSY1, CLEC16A, CLMN, CLTC, CLU, CMTM8, CNKSR3, CNOT1, CNOT2, CNTN1, CNTNAP3, CNTNAP3B, COA1, COL4A5, CORO2A, CP, CPLX2, CREB1, CREBBP, CRIM1, CST3, CTSD, CUX1, CYRIB,
DARS1, DEAF1, DENND4A, DENND4C, DHX36, DIAPH2, DIP2B, DIS3L, DLG5, DMXL2, DNAAF9, DNAJC22, DNMT3A, DOCK5, DUSP4, EFNA5, EGFR, EGLN1, EHBP1, EIF4B, EIF4G3, ELL2, EMC3, EML4, EPHX1,
EPS8, ERC2, ERGIC3, ERRFI1, ESCO1, ETFA, ETV6, EVA1C, EXOC2, EXOC4, FAM177A1, FAM222B, FARP2, FBXL20, FBXW7, FCGBP, FCHSD2, FGB, FGD4, FGG, FHIT, FILIP1, FKBP15, FMN1, FMNL2,
FN1, FNDC3B, FOXK2, FRAS1, FRMD3, GABRB3, GALNT11, GATAD2B, GCNT2, GCNT3, GFPT1, GLG1, GNB1, GNB5, GOLGA4, GOLM1, GOLM2, GOSR1, GPATCH8, GPCPD1, GPRC5A, GPRIN3, GPX2, GRAMD1A, GSE1,
GSK3B, H6PD, HEATR5A, HECTD4, HERC1, HERC2, HIF1A, HIP1, HIPK2, HNRNPC, HRNR, HSP90B1, IDE, IGF1R, IGF2BP3, IGFBP3, IGFBP4, IGSF11, IL6ST, IMMT, INTS3, ITFG1, ITGA3, ITGB5, JPT1,
KANSL1, KATNBL1, KDM4C, KDM5A, KDM5B, KIAA0319, KIF13B, KLF13, KLF5, KLHL5, KMT2A, KNL1, KYNU, LAMP2, LAPTM4B, LARP1B, LARP4B, LCLAT1, LDLR, LDLRAD4, LGALS8, LGR4, LIMCH1, LIPH, LMAN1,
LPGAT1, LPP, LRMDA, LRP1B, LRP5, LRPPRC, LRRFIP2, LTAP1, LTBP1, LYPLA1, LYRM4, MACROD2, MAP2K4, MAPK6, MAPK8, MAX, MBD5, MBTPS1, MCU, MED13L, METAP2, METTL16, METTL8, MGLL, MICU1,
MKLN1, MRE11, MRTFB, MSH3, MTA3, MTCL2, MTDH, MTUS1, MUC5AC, MUC5B, MVP, MYO19, MYO1D, MYO1E, MYO6, MYO9A, MZF1, NBEA, NCOA3, NEDD4L, NEK9, NF1, NFAT5, NFATC3, NFE2L2,
NFKB1, NFX1, NINL, NKIRAS2, NOD1, NOSTRIN, NPAS2, NR1D2, NR3C1, NR4A2, NRG1, NRP1, NSD3, NSRP1, NT5C3A, NTN4, OPHN1, OSBPL3, OSGIN2, P4HB, PALLD, PAN3, PAPSS2, PAQR5, PARD3,
PARD3B, PATJ, PBX1, PCBD2, PCDHB16, PCED1B, PCNX2, PDE4B, PDE4D, PDE8A, PDIA3, PDIA6, PDSS2, PER2, PIK3CB, PITPNC1, PITRM1, PLCB1, PLCB4, PLD3, PLD5, PLEKHH2, PLXNA2, POC1B, POLR2B,
PON2, PPIB, PPIP5K2, PPP1R12B, PPP1R9A, PPP2CB, PPP2R2A, PPP2R5E, PPP3CA, PRKCA, PRKCE, PRNP, PSME3IP1, PSME4, PTBP3, PTEN, PTGR1, PTPRA, PTPRK, PUS7, RAB11FIP3, RAB3GAP2, RAB6A, RAB7A, RABAC1,
RABGAP1L, RAD18, RALGAPA1, RAPH1, RARRES1, RASAL2, RASSF9, RBM19, RBM39, RBM47, RBM5, RBM6, RBMS1, RERE, RHOBTB1, RHPN2, RICTOR, RIOK3, RNF111, RNF115, RNF145, RNF19A, RPL15, RPL37, RPL6,
RPL7L1, RPL8, RPS16, RPS29, RPS6, RPS6KA3, RPS6KB1, RPS8, RRBP1, RSU1, SAP30BP, SBF2, SCAMP5, SCFD1, SDCCAG8, SEL1L3, SEMA3C, SEPTIN10, SEPTIN6, SEPTIN7, SESTD1, SETBP1, SETD2, SETD5, SGMS1,
SH3PXD2A, SH3RF2, SHANK2, SHLD1, SHTN1, SINHCAF, SIPA1L3, SLC20A2, SLC22A3, SLC23A1, SLC30A5, SLC30A9, SLC35F3, SLC38A1, SLC38A2, SLC39A11, SLMAP, SMC1A, SMIM14, SMOC1, SMYD3, SNAP25, SNTB2, SP100, SPIDR,
SQSTM1, SREBF1, SRGAP1, SSH2, SSR2, STK24, STRN3, SUPT3H, SYAP1, SYNRG, TACC2, TAOK3, TBC1D8, TBCA, TBK1, TBL1X, TBL1XR1, TES, TESC, TFCP2, TFPI, TGFBR2, TGM2, THOC2, THRB,
THSD4, THSD7A, TLK2, TM4SF20, TMEM192, TMOD3, TMPRSS4, TMTC2, TNFRSF10B, TNFRSF1A, TNRC18, TPM4, TRAF3, TRIO, TRPM7, TTC17, TTC28, TTLL6, UBE2E1, UBE2E2, UBE3C, UBR2, UGGT1, UNC13A, USP32,
VCP, VMP1, VPS51, VPS54, VSIG10, VWA8, WDFY1, WDR33, WSB1, WWP1, WWP2, XPNPEP3, XPO1, YAP1, YIPF4, YWHAE, YWHAZ, ZBTB20, ZFAND3, ZFAND6, ZFR, ZNF148, ZNF207, ZNF254, ZNF507
